Medroxyprogesterone-Acetate
Homo sapiens, Enrichr library LINCS L1000 Chem Pert Consensus Sigs

Set type: genes differentially expressed after treatment with a drug or compound
Resource: https://maayanlab.cloud/sigcom-lincs/#/Download

Up-regulated or higher (247):
ACAT2, ADA, ADAM12, ADGRF5, AEBP1, AKAP12, AKR1C3, ANGPT2, AP5M1, AQP3, AREG, ASPN, ASS1, AZGP1, BAD, BATF3, BGN, BOP1, C3, CA2, CADM1, CALD1, CALHM2, CALML5, CAPN2,
CASP10, CASP2, CASP3, CAV1, CAV2, CAVIN1, CCNB1, CCND2, CCND3, CCNE1, CD320, CD34, CD58, CDC25A, CDC42EP1, CDC45, CDH5, CDKN3, CDR2L, CENPU, CHMP6, CHST12, CILP, CLPX, COL4A1,
COL4A2, COL5A1, COL6A2, COL9A3, COMP, COQ8A, CREB1, CRIP1, CRY1, CRYAB, CYC1, CYTL1, DDX39A, DEGS1, DENND1B, DLC1, DLD, DNM1L, DOCK4, DUS1L, EEF1A2, ELN, ELOVL5, ELP1, EML3,
ENPEP, EXT1, FASN, FASTKD3, FBN2, FEN1, FERMT2, FEZ1, FHL1, FJX1, FLRT3, FRMD4B, FRZB, FSTL3, FUT1, FXYD2, FXYD5, GAL, GAS6, GCH1, GCLM, GLS, GOLGA8A, GOLGA8H, GOLT1B,
GPX3, GRB14, HEY1, HILPDA, HLA-DQB1, HMGCS1, HSPA4L, HSPA8, HSPG2, IDH3A, IGF1, INAVA, INTS13, ISLR, ITGB4, JAM3, JMJD6, JUNB, KAZN, KLK10, KLK5, KLK6, KLK8, KMO, KPNA2,
KRT14, KRT17, KRT7, LACTB2, LAMB1, LAMP5, LGALS1, LGR4, LPCAT1, LPL, LTBP2, LTBP3, LUM, LY6E, MAMLD1, MCAM, MEST, MFAP5, MLLT11, MMP2, MRPL12, MRPL19, MRPL58, MTDH, MTRR,
MTUS1, MUC16, MXRA7, NES, NFKBIA, NID2, NNMT, NOTCH1, NRCAM, NUSAP1, NVL, NXN, OAT, OLFML2B, OSBPL10, OXA1L, PBK, PCLAF, PCNA, PDLIM3, PEG10, PGF, PIEZO1, PIEZO2, PKP2,
PLAAT3, PLK1, PLXNA2, PLXND1, POLE2, PPARG, PPIC, PPP1R1A, PRKAG2, PRSS3, PSMC6, PTP4A3, PUF60, QPRT, RAB8A, RACGAP1, REEP1, REXO2, RGS5, RHOB, RHOD, RPL10, RRM2, RTN2, S100A4,
SAMD4A, SAR1B, SCG5, SCGB1D2, SCGB2A2, SCRG1, SHB, SLC12A2, SLC25A14, SLC39A14, SLC3A1, SLC46A3, SLC4A2, SLIT3, SLPI, SMTN, SNAI2, SNRK, SPON1, SPRY1, ST6GALNAC2, STK10, TAGLN, TAX1BP3, TEAD1,
TGFB1, TGFB1I1, TGFBR2, TIMM17A, TIMM9, TM9SF3, TMEM165, TMEM243, TMEM259, TMEM267, TRAM1, TRIP13, TSC22D3, TUBG1, TUBGCP3, TYMS, VPS51, WT1, YARS2, ZBED2, ZDHHC6, ZWINT

Down-regulated or lower (245):
CTSS, IFI30, PSAP, NPC2, CYBB, SQSTM1, ACOT13, CHI3L1, SPINK4, IGSF6, ERBB4, RND3, ANG, IKZF1, ALDH5A1, IL1RN, TLR4, GAD1, HSD17B6, ZMIZ1, PLCB1, AQP9, FUCA1, LCP1, PGD,
RIPOR2, FXYD3, CXADR, ZEB2, GNA14, FOXG1, SORD, FGR, FOSL1, COTL1, SERPINA3, IGF2BP3, TCL1A, AK4, LY96, GCA, LTBP1, LY75, GM2A, SPINK1, CYP39A1, CEACAM5, GREM1, PCCA, MSRB2,
OLFM1, MAGEA3, HBB, ROBO1, QPCT, KRT13, RAB11FIP2, EMX2, C5AR1, CD9, RGS13, PF4, NDN, CUL4B, GBP2, PPM1H, OLFM4, CEACAM6, RUBCNL, NPL, PHLDA1, ACSL5, PLBD1, SPRR3, DEFB1,
DAP, BCL2A1, MCTP1, CXCL8, CACNA1A, TBL1X, CEP70, CLCA4, GPNMB, TFPI, PRKAR2B, NRIP3, MBOAT7, TMEM158, LBH, NGRN, SERP1, TCIM, WIF1, SERPINA1, RNASE6, HSD11B1, CEACAM7, PLAUR, MYLK,
TSC22D1, LTA4H, HNMT, C4BPA, ANKS1A, ADM, DEFA4, MARCKSL1, PPBP, APLP2, COPS7A, ATF3, IFITM1, PLAC8, RPS4Y1, GRN, NEBL, SLC6A14, E2F2, TPD52L1, TSPAN5, PLA2G7, CST1, CTSB, CSTB,
CES1, ALDH6A1, MMP12, PCP4, MS4A1, SELENBP1, PAN2, ADD3, RGS1, SERPINI1, PRKACB, CPA3, ABCA1, MXI1, CREB3L1, SEC62, PSME1, PBX1, BEX1, HEXB, CCL4, EIF4EBP2, HLTF, CST2, DDAH2,
PDE8B, NQO1, ERAP2, TGIF1, ENPP4, SLC7A11, STC1, MMP9, MAFB, AKR7A2, ITK, UBXN7, IGFBP2, HMGCL, LMO3, SAP18, EGR3, FBP1, FCGR3B, CST3, MMP7, CD52, GSTZ1, RNASE3, KDM3A,
CTSO, LEFTY1, CHL1, CDH1, GABRB1, TFF3, MS4A3, MAFF, DNMT3A, CST7, ADAMDEC1, RAC1, CTSH, SATB2, CYP4B1, SEMA4A, WLS, BAMBI, DKK4, SLC25A37, ADAM28, ACKR3, ETNPPL, NUPR1, MAN2B2,
PMEL, ERLIN2, KDM5D, THEMIS2, FCN1, DAXX, CAPG, SKAP2, NTRK2, CLCN3, PDGFC, ELOB, GLUL, MT2A, C2CD2, CST4, STAP2, FPR1, IDO1, JOSD1, RAB25, MLPH, GNS, GPX2, HAT1,
NT5E, THBD, SLC39A8, GEM, NRGN, CD8A, DACH1, GALNT12, CRYM, S100A12, SPP1, MYCL, ADGRG1, TREM1, ABHD2, SET, CLC, KRT15, USP11, ADH5
